Organism: Homo sapiens
Source: KnockTF
Method: differential expression after knockdown or knockout of a transcription factor or cofactor; direction is not given

Most changed genes, in the source's order (500):
HBG2, CPA5, NAALADL2, HLX, VSIG1, MPO, SLC7A8, CSF1R, CLEC18B, ACOT12, SPATA31J1, IPCEF1, IRF4, ANO4, LRP2, XG, ZSCAN5B, SHISA9, CTRB1, EPSTI1, HTR3B, PRKCB, SLIT1, LCN8, GLI1,
HOXC6, SLCO3A1, C9orf57, KCNJ3, RBFOX1, SCN5A, ROBO2, TNFRSF1B, WNT6, GCM1, EGF, PCDH15, FAM81A, METRNL, RPSAP52, BATF, GNAT2, NAV3, IRF6, ABCG1, CAMK2B, GC, PTK6, KLHDC7B, SACK1A,
DNAAF8, VWA3B, CXXC4, STOX2, DOK7, ACOT6, SEPTIN12, SEPTIN3, SLCO6A1, STMN4, DHRS9, HEY2, BLK, HECW2, GRIP1, OTOAP1, MYCBPAP, WIPF1, MED12L, FADS6, FBXO24, SCG3, AMH, INA, TC2N,
MCTP1, CSMD1, SFTPA2, PCDHGA10, GARIN2, PTGDS, ARHGAP23, CBFA2T3, LOC401127, DLX5, ZNF541, CCR7, FLNC, ENAM, DUSP26, CASQ1, VWDE, RETREG1, BTNL9, PTGER4, ANO5, SAMD9L, SLC24A3, NKAIN2, H2AC17,
PDE8B, ABCA12, DNAI4, HCK, SACK1E, RGS9, DENND2A, TEKTIP1, ODF2L, LDHB, PRKX, AGBL4, ITGA5, COL11A1, TNFSF13B, IQCH, PRUNE2, PITX3, LGI1, RND2, PRG4, POF1B, SLC16A2, ZFYVE28, CPLX4,
CTRB2, MYO7B, TRIM31, LOC100133920, SSTR3, TAL1, LOC100289473, BIK, USP50, SLC8A2, NKG7, IQSEC2, ALOX15, HTRA1, DNAAF19, LTB, CPT1C, PACRG, MDFIC, ADAMTS1, CDC42EP5, ATP2C2, KCNH2, SHD, HBE1,
RIPPLY1, CAMK2N2, CCDC73, CLUL1, PLA1A, RYR1, C6orf141, WLS, SNORA18, IP6K3, MGLL, PAPLN, GATA1, SLC5A5, IL10RA, SLC4A9, TEX14, HSPA12B, BOC, FGF18, CLSTN2, FAM151A, PITX2, VXN, NEGR1,
C11orf86, PRR18, P4HTM, SLC17A8, CTAGE10P, CCBE1, SPATA12, RNF222, ZNF785, FANK1, ANKRD36BP2, SLC67A1-AS, TSPAN11, ANO2, IL4I1, CCL25, LGI3, RSPH4A, OLFML2A, SNORA40, NR4A2, MYL4, TACR2, MAGEB2, HTR2B,
PRKG2, ANK3, ALPL, SLC26A5, C19orf38, TNF, CHAC1, ANXA1, CDKL1, RAPGEF3, PLPPR3, CTNNA3, LILRB4, LAMA2, LIPE, COL10A1, CREB3L1, KRTDAP, CELF4, IYD, HBA1, DCHS2, ARHGEF37, ARMH1, TMEM190,
LOC100294362, MST1R, SYCP2, PLAAT2, CASC2, SPINT2, RAPSN, ABCB5, MMP25, MRC2, SYT13, MSH4, IGSF9B, PLCB4, TRPS1, SLC26A8, PHACTR1, BACH2, MDFI, PCDH17, DNAH7, BTN1A1, CD93, THSD1, CYP4B1,
ANKRD53, MYH15, RGPD3, KIT, GRIN2C, NTNG1, ALPG, KLHL30, DLGAP1, CALB2, B3GNT5, FUT2, SAMD12, CFAP65, AHNAK2, ADARB2, CYP4X1, LDLRAD2, ARC, LOC344967, AKAP3, MOV10L1, TAGLN3, ATP6V1C2, LGALS7B,
CD70, PCNX2, TNFRSF4, TMC5, SNORA47, RAB38, LRRK1, JAG2, SMTNL2, SNORA71B, OBSCN, TYRP1, RNF112, SLC34A1, KLK6, H1-6, IRGM, CNFN, SATB1, TMEM220, MEG3, PYY2, COL13A1, PAGE4, DLL4,
LOC653712, BST1, PALM2AKAP2, THSD7A, GABRA3, HDAC9, SEMA3C, UPK2, CD160, DOCK11, PWWP3B, EMX2, SERF1A, TDRD12, C14orf39, SEPTIN5, EDARADD, MFSD2B, KLRK1, CFHR1, PKD1L3, RPL21P28, KLC3, FEZ1, MUC6,
FBXW10B, TRIM34, GAS7, H2AC19, SH2D3C, PEX11G, TECTA, SRGN, DISP2, SLC5A2, BEND6, TENT5B, ATOH7, LRRC8C-DT, RTL9, SYS1-DBNDD2, ACCS, CHRFAM7A, RPSAP9, NLRP2, RASGRP2, NKAIN1, HAPLN2, CYP2C8, CDHR1,
RGR, KLK4, GP2, SEL1L3, C22orf23, NFATC1, CLMB, FAM174B, DKK3, CD207, REM2, NRGN, HEATR4, MUC12, CCDC78, TMPRSS4, ECT2L, EMID1, LEFTY1, CAV1, PDZD2, TMEM221, BHLHA15, ITGA3, SCARNA13,
CD72, ESPNL, LHB, PRSS21, COL23A1, NOX3, DCT, TRPM3, MECOM, PTGS1, SLC35E4, CYTH4, TRIM9, MYLK2, SH3GL2, WNT5B, CSPG5, PAPPA2, KCNQ4, MYB, ENOX1, FMOD, OVOL2, PODNL1, FAM186B,
ADAMTS17, GPR17, N4BP3, P4HA3, CDH8, KCNE4, LCA5L, CFAP157, OTOP1, IL15, NSD1, LPO, PNOC, TANC2, FAM53A, AMZ1, RAG2, ZNF135, NCKAP5, TMEM151B, NKPD1, KCNE1, HOXC10, MACC1, CLCNKB,
TMEM105, PBX1, LRRC70, FOXD2, RUFY4, ZFP92, SLC34A3, PCDHA8, CPEB1, KRTAP1-5, AQP1, CALR3, FLJ42393, CFAP92, SLC15A3, LAIR2, COMP, RAMP1, RBM20, APOLD1, TMEM82, PIPSL, ADAM32, PATL2, TMEM40,
SSTR1, FFAR2, SOX8, LRAT, SACK1C, SLCO1B1, HCLS1, ATL1, ABCA6, SMPD3, MIA2, CCDC116, EYS, SIRPB1, DYNC2H1, H1-4, PSG9, DPF3, TREM2, MAG, PLCD4, MMRN1, HORMAD1, FAM13C, EPHB1,
SLC45A1, HDX, RHOJ, PTPRN, CD82, CAPN11, BANK1, SLC11A1, NRN1L, BCL2L10, HOXA1, SOCS3, SIDT1, MGAT3, CALHM2, PARP8, PROM2, GIP, EOMES, CTLA4, FOLR2, SPEM1, C5orf47, KLRC3, HFM1

Perturbed factor: SRSF4 (DataSet_02_04)
